Organism: Homo sapiens
Source: Enrichr library LINCS L1000 Chem Pert
Set type: genes differentially expressed after treatment with a drug or compound
Resource: https://clue.io/

Up-regulated or higher (144):
DHRS7, DEFB1, GPX3, IDS, SQSTM1, MAF, MTUS1, ATP1B1, S100P, CD36, ZNF91, NRIP3, SH3BP5, CD163, HSPA9, CCL20, CTBS, APOD, SRRM2, PLA2G2A, GDF15, HBB, CBR3, CBR1, TDP2,
KDM6A, EIF2AK3, WDR19, CARS1, SELENBP1, EPM2AIP1, H2BC21, ACSL3, ZNF83, MSMO1, AIF1, AKR1B10, CBLB, GCLC, PHYH, NEU1, CPE, SPRY1, ASNS, H2BC12L, CYP51A1, CEBPZ, LPAR6, CTTN, ALDH2,
ME1, AKR1C3, LAMP2, ARMCX1, ADIPOQ, UBQLN2, SLC7A11, MLLT11, BCL6, FASN, BHMT2, ARL8B, H2BC5, CES1, RNMT, MAOA, STAB1, CA12, BLVRB, CCND2, C1orf115, AKR1C1, AGR2, TMEM259, SEC24A,
AGT, LDOC1, APPBP2, CREG1, BEX4, SRGN, HMGCS1, H1-2, EFHC2, SEMA6A, NARS1, STEAP1, SC5D, UCHL1, CHI3L1, FAM13A, PLD3, AKAP8L, TM7SF2, GPNMB, CSTA, GLRX, CYP4B1, LGALS3, CLU,
FGG, IDI1, SPON1, MOAP1, FOLR1, GLUL, FDFT1, PLIN2, LAPTM5, H2BC12, MLPH, RAP1GAP, MAGED1, DHCR7, FGA, EPHX1, ALDH3A2, LCP1, H2AC6, LYZ, NEAT1, GULP1, JMJD6, SYBU, P4HTM,
FRZB, TSC22D3, NAMPT, F13A1, BAG3, CTSL, ECHDC2, SELENOP, MMUT, SOD2, PMM2, SQLE, ATP6V1A, ZNF451, BLNK, DNTTIP2, AKR1C2, SPTSSA, NAPA

Down-regulated or lower (180):
AEBP1, AKAP12, ALDH1A3, AMIGO2, ANXA1, ANXA3, ASF1B, ASPM, ATAD2, AXL, BIRC5, BUB1, BZW2, CALD1, CAV1, CAVIN1, CCN1, CCN2, CCNA2, CCNB2, CCND1, CCNF, CDC20, CDC25A, CDC25B,
CDC42EP3, CDC45, CDC6, CDCA3, CDCA4, CDCA8, CDH3, CDK1, CDK2, CDKN3, CENPA, CENPE, CENPF, CENPM, CENPN, CENPU, CEP55, COL5A1, COTL1, CTNNAL1, DDAH1, DHFR, DKK1, DKK3, DLGAP5,
DSP, EFEMP1, EPHA2, EZH2, FANCI, FAT1, FGFBP1, FGFR3, FHL1, FHL2, FOSL1, FOXM1, FSCN1, FXYD5, GABRP, GADD45A, GADD45B, GINS2, GNAQ, GPRC5A, GTSE1, HEG1, HJURP, HMGB2, HMMR,
ID1, IER3, ITGB5, JPT1, KIF14, KIF18B, KIF20A, KIF23, KIF4A, KRT14, KRT15, KRT17, KRT5, KRT6A, KRT6B, LAPTM4B, LDHB, LGALS1, LMNB1, LMNB2, LOXL2, MALL, MARCKSL1, MCM4, MCM5,
MCM7, MET, MEX3D, MICAL2, MKI67, MYBL1, MYBL2, MYOF, NCAPD2, NCAPG2, NEK2, NRIP1, NT5E, NUCKS1, NUSAP1, NXN, OIP5, PBK, PCLAF, PDGFC, PIMREG, PLAGL1, PLK1, PLS3, PLSCR3,
PODXL, PRC1, PSPH, PTMA, PTTG1, RAD51, RAI14, RANBP1, RCAN1, RFC2, RRAS2, RRM2, S100A2, S100A7, SEPTIN11, SERPINB5, SFRP1, SLC38A1, SMC4, SOX4, SPC25, SPDL1, SPRR1B, SRSF7, STMN1,
TACC3, TAGLN, TEAD4, TFDP1, TFPI2, TGFA, TGFBI, THBS1, TK1, TLCD3A, TM4SF1, TMEM47, TMSB15A, TNS3, TOP2A, TPM1, TPM2, TPX2, TRIP13, TRMT5, TSPAN4, TUBB6, TYMS, UAP1, UBE2C,
UBE2S, VGLL1, VIM, WEE1, ZWINT

Gene set: LJP006 BT20 24H-NVP-TAE684-10
